# 10-methoxyharmalan

Organism: Homo sapiens
Source: DSigDB
Evidence: expression signature from Connectivity Map microarrays

Up in HL60 cells (6):
- MT1F (metallothionein 1F)
- MT1G (metallothionein 1G)
- MT1H (metallothionein 1H)
- MT1HL1 (metallothionein 1H like 1)
- MT1X (metallothionein 1X)
- MT2A (metallothionein 2A)

Up in MCF7 cells (2):
CYP1B1, CYP1A1

Down in PC3 cells (9):
- ZNF652 (zinc finger protein 652)
- GUSBP9 (GUSB pseudogene 9)
- GINS4 (GINS complex subunit 4)
- GNL3L (G protein nucleolar 3 like)
- ATM (ATM serine/threonine kinase)
- GUSBP3 (GUSB pseudogene 3)
- LOC100653061
- YLPM1 (YLP motif containing 1)
- SPATS2L (spermatogenesis associated serine rich 2 like)

Up in PC3 cells (3):
CALM1, CEP350, LMNB1
